# CPC018 MCF7 24H-nsc 3852-10.0

Organism: Homo sapiens
Source: Enrichr library LINCS L1000 Chem Pert
Set type: genes differentially expressed after treatment with a drug or compound
Resource: https://clue.io/

Up-regulated or higher (131):
- FBXO24 (F-box protein 24)
- WASHC3 (WASH complex subunit 3)
- PLEKHH3 (pleckstrin homology, MyTH4 and FERM domain containing H3)
- APEH (acylaminoacyl-peptide hydrolase)
- ITGB3BP (integrin subunit beta 3 binding protein)
- RPA1 (replication protein A1)
- AMZ2 (archaelysin family metallopeptidase 2)
- FZD3 (frizzled class receptor 3)
- KLHL26 (kelch like family member 26)
- ACOX3 (acyl-CoA oxidase 3, pristanoyl)
- LIMCH1 (LIM and calponin homology domains 1)
- EDEM3 (ER degradation enhancing alpha-mannosidase like protein 3)
- AMT (aminomethyltransferase)
- IQGAP1 (IQ motif containing GTPase activating protein 1)
- ETV2 (ETS variant transcription factor 2)
- SIGLEC8 (sialic acid binding Ig like lectin 8)
- SLC25A13 (solute carrier family 25 member 13)
- AQP1 (aquaporin 1 (Colton blood group))
- ZNF148 (zinc finger protein 148)
- SOX11 (SRY-box transcription factor 11)
- ADRA1A (adrenoceptor alpha 1A)
- OGT (O-linked N-acetylglucosamine (GlcNAc) transferase)
- UBQLN2 (ubiquilin 2)
- CREBL2 (cAMP responsive element binding protein like 2)
- CEP76 (centrosomal protein 76)
- TAPBPL (TAP binding protein like)
- CDH15 (cadherin 15)
- REEP4 (receptor accessory protein 4)
- CAPG (capping actin protein, gelsolin like)
- GATA1 (GATA binding protein 1)
- CCR9 (C-C motif chemokine receptor 9)
- CPD (carboxypeptidase D)
- RAD50 (RAD50 double strand break repair protein)
- HNF4G (hepatocyte nuclear factor 4 gamma)
- CTNNAL1 (catenin alpha like 1)
- REEP5 (receptor accessory protein 5)
- SPACA9 (sperm acrosome associated 9)
- TMEM258 (transmembrane protein 258)
- MELK (maternal embryonic leucine zipper kinase)
- ACTG1 (actin gamma 1)
- IL22RA1 (interleukin 22 receptor subunit alpha 1)
- DDX4 (DEAD-box helicase 4)
- PLPBP (pyridoxal phosphate binding protein)
- CLN3 (CLN3 lysosomal/endosomal transmembrane protein, battenin)
- ANXA2P1 (annexin A2 pseudogene 1)
- TANK (TRAF family member associated NFKB activator)
- ABCA1 (ATP binding cassette subfamily A member 1)
- IGHMBP2 (immunoglobulin mu DNA binding protein 2)
- CCL25 (C-C motif chemokine ligand 25)
- ITGB1 (integrin subunit beta 1)
- EP300 (EP300 lysine acetyltransferase)
- PLCE1 (phospholipase C epsilon 1)
- TBC1D9B (TBC1 domain family member 9B)
- KATNA1 (katanin catalytic subunit A1)
- DBI (diazepam binding inhibitor, acyl-CoA binding protein)
- EFNB2 (ephrin B2)
- NTRK2 (neurotrophic receptor tyrosine kinase 2)
- LYRM1 (LYR motif containing 1)
- ASB4 (ankyrin repeat and SOCS box containing 4)
- ARHGEF3 (Rho guanine nucleotide exchange factor 3)
- ECI2 (enoyl-CoA delta isomerase 2)
- ERGIC3 (ERGIC and golgi 3)
- ALDOB (aldolase, fructose-bisphosphate B)
- PTK2B (protein tyrosine kinase 2 beta)
- SLC27A3 (solute carrier family 27 member 3)
- AK1 (adenylate kinase 1)
- BNC2 (basonuclin zinc finger protein 2)
- RTN3 (reticulon 3)
- DNAI2 (dynein axonemal intermediate chain 2)
- HSPH1 (heat shock protein family H (Hsp110) member 1)
- AHNAK (AHNAK nucleoprotein)
- APOE (apolipoprotein E)
- IFT122 (intraflagellar transport 122)
- SYNGR3 (synaptogyrin 3)
- GAPDH (glyceraldehyde-3-phosphate dehydrogenase)
- HGD (homogentisate 1,2-dioxygenase)
- RFC2 (replication factor C subunit 2)
- ANKRD12 (ankyrin repeat domain 12)
- PKP3 (plakophilin 3)
- LOX (lysyl oxidase)
- ERLIN1 (ER lipid raft associated 1)
- IGHM (immunoglobulin heavy constant mu)
- MLEC (malectin)
- BAP1 (BRCA1 associated deubiquitinase 1)
- PGAM1 (phosphoglycerate mutase 1)
- AKR1B1 (aldo-keto reductase family 1 member B)
- CCDC144A (coiled-coil domain containing 144A)
- APMAP (adipocyte plasma membrane associated protein)
- F13B (coagulation factor XIII B chain)
- HDGFL3 (HDGF like 3)
- LMO4 (LIM domain only 4)
- NPEPL1 (aminopeptidase like 1)
- SMC1A (structural maintenance of chromosomes 1A)
- ATRAID (all-trans retinoic acid induced differentiation factor)
- CAPZA2 (capping actin protein of muscle Z-line subunit alpha 2)
- RREB1 (ras responsive element binding protein 1)
- HLA-DRB4 (major histocompatibility complex, class II, DR beta 4)
- TBC1D1 (TBC1 domain family member 1)
- PNP (purine nucleoside phosphorylase)
- BBS4 (Bardet-Biedl syndrome 4)
- MPIG6B (megakaryocyte and platelet inhibitory receptor G6b)
- LOXL1 (lysyl oxidase like 1)
- ARHGAP25 (Rho GTPase activating protein 25)
- CD81 (CD81 molecule)
- CACNA1D (calcium voltage-gated channel subunit alpha1 D)
- DBH (dopamine beta-hydroxylase)
- PMM2 (phosphomannomutase 2)
- ENDOU (endonuclease, poly(U) specific)
- ZZEF1 (zinc finger ZZ-type and EF-hand domain containing 1)
- PLS1 (plastin 1)
- DTL (denticleless E3 ubiquitin protein ligase adapter)
- DICER1 (dicer 1, ribonuclease III)
- PKLR (pyruvate kinase L/R)
- GPX2 (glutathione peroxidase 2)
- IL16 (interleukin 16)
- NPAT (nuclear protein, coactivator of histone transcription)
- COLGALT2 (collagen beta(1-O)galactosyltransferase 2)
- MAPK1IP1L (mitogen-activated protein kinase 1 interacting protein 1 like)
- PNMA2 (PNMA family member 2)
- CDHR1 (cadherin related family member 1)
- DSG2 (desmoglein 2)
- PAX4 (paired box 4)
- DKK3 (dickkopf Wnt signaling pathway inhibitor 3)
- HNRNPH2 (heterogeneous nuclear ribonucleoprotein H2)
- UBR7 (ubiquitin protein ligase E3 component n-recognin 7)
- AASS (aminoadipate-semialdehyde synthase)
- CHD1L (chromodomain helicase DNA binding protein 1 like)
- CREB1 (cAMP responsive element binding protein 1)
- SH3BP5 (SH3 domain binding protein 5)
- IGSF9B (immunoglobulin superfamily member 9B)
- MSX1 (msh homeobox 1)

Down-regulated or lower (162):
BAZ2A, TENT4A, CDH2, FBXO11, CREBBP, LINC01565, FBRS, SYNE2, SACK1E, GABRP, CACNG2, CTTN, GOLGB1, GREM1, MNAT1, HLA-DMA, ALDH3B1, USP22, ATP2A3, CLINT1, GABBR2, ANKHD1, ATP6V0C, C2CD2, RSRP1,
ALG8, AMH, IKBKE, GPR161, GFI1B, TRAM2, POP4, SUGCT, ITFG1, ARL6IP4, FXR1, FOLH1, ATP6V1D, ALAD, HOOK2, NVL, GUCY1A2, CDHR5, CYP1A1, CDKL5, ABHD5, DOCK9, RETREG2, MYL9, CREBZF,
CACNG1, ANKRD49, CDC14B, ATXN1, ADI1, CAMK2G, ZNF862, APP, CASP2, ZNF335, KIFBP, ALDH6A1, ITGA7, CD86, ASMT, ASTN1, ARHGDIB, EGFR, CCDC33, GABRG2, CAP2, EIF4EBP1, BAD, ATP6V0A2, ALPG,
TOR1A, DCAKD, CD7, ANK1, CASP10, ARL1, GRK3, ADCK2, ASB1, ABCC6, BCAP29, ANKRD13C-DT, STAT5B, TGFBR2, PTPRC, TBC1D31, NT5DC2, DENND3, MIF, KYAT3, GM2A, GABBR1, COA1, LSR, ABHD2,
CCL18, BAHD1, MSH6, ARHGAP33, CDC16, CCNC, IHH, BTN3A1, ACTR5, NOTCH1, TIMM17B, PSME2, CLCNKB, DEGS1, CYB5B, CD47, PTPN21, IKBKB, MAOB, CAPN2, GINS3, MAPKAPK5, CD40, ARHGAP35, DUSP3,
TRAPPC6A, ANXA2P3, GK, ST3GAL5, ALDOC, CD84, CD164, BCAT1, OXCT1, CNTNAP1, ADGRB1, MLLT11, CHRNA4, CD68, CPSF7, GGA3, RPS6KA1, C7, ADAM5, ATF5, ATP9A, NET1, ATP5MJ, GPR37L1, CELA2B,
LAGE3, MIR9-1HG, ZC2HC1C, FERMT2, ADGRB3, FH, CIAPIN1, LAMP1, EPS8L1, ANKRD2, CD80, CIAO3
